Gene set: methylprednisolone 6741 rat GSE490 sample 3668
Species: Rattus norvegicus
Database: Enrichr library Drug Perturbations from GEO
Study: GSE490
Set type: genes differentially expressed after treatment with a drug or compound
Resource: http://www.ncbi.nlm.nih.gov/geo/

Up-regulated or higher (298):
Acadl, Acadm, Ace, Acox1, Acy1, Aldh1a1, Amd1, Anapc16, Angpt2, Ankrd1, Aqp1, Arl4a, Atf3, Atp1a2, Atp2a1, Atp5pf, Atp6v0c, B2m, Bcl2l1, Bin1, Bnip3l, Btg1, Btg2, C1qb, C1r,
C1s, Capg, Capn2, Ccl2, Ccl20, Ccng1, Ccnl1, Cd36, Cdkn1a, Cdo1, Cebpb, Cebpd, Cfb, Chad, Ckmt2, Clu, Cnbp, Col1a1, Col1a2, Col3a1, Col5a2, Cox5b, Crispld2, Csde1, Csrp2,
Csrp3, Cst3, Ctsl, Ctss, Cxcl1, Cycs, Cyp27a1, Dars1, Dbi, Dcaf6, Ddx3x, Dlat, Dnaja2, Dnajb5, Dnajb9, Ece1, Eef2k, Eif2b4, Eif4a2, Eif4e, Eif4ebp1, Eif5b, Eno3, Errfi1, Etfa,
Fabp4, Fcgr2b, Flnc, Fmo1, Fmod, Fth1, G3bp2, Gadd45a, Gas6, Ginm1, Glul, Gnpat, Got1, Got2, Gpx3, Grina, H19, H3f3b, Hadhb, Hbp1, Hdlbp, Hibadh, Higd2a, Hk2, Hmox1,
Hnrnpab, Hnrnpf, Hnrnpk, Hp, Hpx, Hsp90aa1, Hsp90ab1, Hspa1a, Hspa8, Hspb1, Hspe1, Ifitm3, Ifrd1, Igf2, Il4r, Il6, Il6r, Insig1, Itgb1, Junb, Kcnj12, Kdm3a, Klf4, Klf9, Klhdc3,
Kng1, Kti12, Lamc1, Larp1b, Lcn2, Ldb3, Ldha, Lgals3, Litaf, Hbbl1, LOC100362543, Rps24l7, Fcgr2al1, Rpl32l3, Cox6b1, Lox, Lpl, Lyve1, Lyz2, Mafk, Magt1, Map1lc3a, Map1lc3b, Mapk14, Mdh1,
Mdh2, Mgp, Mgst2, Morf4l2, Mrpl45, Mstn, mt-Co2, mt-Co3, mt-Nd1, mt-Nd2, mt-Nd4, Mt1a, Mt2, Mtch2, Mybph, Myf6, Myh1, Myl1, Naca, Nckap1, Ncoa4, Ndufa3, Ndufa5, Ndufa8, Ndufa9,
Ndufb10, Ndufb2, Ndufb4, Ndufs1, Ndufs7, Ndufv2, Neb, Nfkbia, Nr4a1, Oat, Odc1, Nupr1, Pabpc4, Pcbp4, Pdcd10, Pdha1, Pdhb, Pdia6, Pdk4, Pecam1, Per2, Pfkfb4, Pgam1, Pgam2, Picalm,
Pim3, Pkm, Pla1a, Pla2g2a, Plau, Ppard, Ppp1cb, Ppp1r1a, Ppp2ca, Ppp2cb, Ppp2r5a, Prdx6, Psma3, Psma6, Psmd11, Psme2, Psme4, Ptpn1, Pvalb, Rab10, Rab11fip3, Rab7a, Rgcc, Cd36l1, Rheb,
Rhob, Rhoj, Rpl17, Rpl17-ps1, Rpl29, Rpl36, Rpl37, Rpl39, Rpl9, Rplp0, Rps14, Rps15a, Rps23, Rps27a, Rps3, Rps3a, Rps6, Rps8, Rps9, Rrad, RT1-CE12, RT1-CE16, RT1-Cl, Rt1-ec2, S100a8,
S100a9, Schip1, Sdc4, Sdha, Serpina3n, Serpine1, Sgk1, Sh2b3, Slc25a5, Slc28a2, Slc2a4, Slc3a2, Smarcd2, Snrpn, Socs3, Sod2, Spp1, Spry1, Srsf5, Sult1a1, Svil, Tcap, Tcp11l2, Tcta, Timp1,
Tnni2, Tns1, Tom1l2, Tpi1, Trim54, Trim63, Tsc22d1, Tspo, Tst, Tuba4a, Txnrd1, Ubald1, Ubc, Ube2b, Ube2g2, Ube2j2, Uqcrfs1, Vegfa, Wipf3, Xdh, Ywhah, Zfp36, Zfp36l1

Down-regulated or lower (302):
Myh2, Eno1, Cd63, Mrfap1, Timm23, Tecr, Nphp1, Pmepa1, Ndufb3, Ckm, Smpx, Sod1, LOC499355, Ampd1, Ndufv3, Acaa2, Mybpc1, Bsg, Capn6, Rpl27a, Homer1, Slc25a11, Rpsa, Mgll, Ak1,
Hsd11b1, Atp5f1d, Myh6, Actb, Rpl10, Atp5mc2, LOC100361259, Tnnt3, Tpt1, Mybpc2, Dynlrb1, Raf1, Rpl18, mt-Nd5, Churc1, Myl4, Vim, Cpe, Rab3a, P2ry2, Mapk6, Anxa2, Aph1a, Rpl3l, Ap2m1,
Dapk2, Mmp14, Egln3, Neu2, Myh3, Nenf, Itm2b, Lgals1, Igfbp5, Ppp2r1a, Tmsb4x, Rps15, Cd59b, Gng5, Loxl1, Tjp1, LOC100362110, Foxn3, Gapdh, Tspan3, Tmsb10, Anxa6, Psmb3, Rps2, Ppia,
Rps27l, Fxyd1, Ptpn3, Slc16a3, Atp6v1f, Atp5mc1, Pkia, Calm2, Hmgb2l2, Nrarp, Slc25a3, LOC100366233, Nexn, Ltbp1, Prkar1a, Olr1469, Camk2b, Atp1b3, Nnt, Emp1, Emb, Cox8a, Mylk2, Zfp106, Atp5f1e,
Kif13a, Eef1g, Pgm1, Flot1, Txn2, Atp5f1c, Psmb5, PMF31, Mapk3, Cox6a1, Myl9, Sfrp4, Klhl41, Bhlhe41, Cd74, Tuba1a, LOC100361879, Ndufb8, Oaz1, Myl2, Csrp1, Nrp1, Dact2, Dnm1, Asb2,
Idh2, Atp5po, Eef1a2, Nr1d1, Nme2, Serinc1, mt-Co1, Cd81, Myoc, Pf4, Pfkm, Rpl19l4, Ldhb, Selenow, Anxa5, mt-Atp6, Pomp, Anapc5, Postn, Rps18, G0s2, Rpl13a, Sdc2, Micos13, Scarb1,
Grn, Il33, Mpc1, Timm17a, Gpc1, H2az1, Apoe, Slc41a3, Cyc1, Ndrg2, Myl12a, RT1-Da, Ppp1ca, Cd48, LOC100363434, Rpl24, Lmna, Ybx3, Hbb-b1, Mrpl23, Uaca, Myod1, Rpl35, Tuba1c, Cpa1,
Scn1b, Serpinb9, Mllt3, Rnf130, Tpm1, Ccnd2, Txnip, Cox4i1, Pebp1, Marcks, Myadm, Elob, Masp1, Mgst3, Aldoa, Tmem205, Ftl1, Rpl5, Dynll1, Serpinh1, Rpl11, Cacng1, Cbfb, Myl11, Clcn1,
Psmb6, Crp, H2az2, Rps11, Tomm20, Acta1, Ndufb6, Rpl28, Rpl8, Snrnp70, Paics, Eef2, Sec62, Park7, Gnai2, Gstp1, Bhlhe40, Nedd4, Lamtor1, F2r, Rnpep, LOC688090, Cyb5r1, Eloc, Tuba1b,
Myl6b, Tspan8, Calm1, Ndufc2, Atp5pd, Myh7, Pea15, Cox7a2, Cacna2d1, Akr1a1, Stmp1, Chrna1, Cxxc5, Gnb2, Cacna1s, Cited2, Ndufab1, Plin2, Arf1, Gpd2, Dgkz, Slc25a4, Aplp2, Rps12, Lum,
Cox8b, Rpl18a, Tnni1, Vamp5, Stat5b, Gpx1, Hspb6, Cd24, LOC361942, Uqcrc2, Nucb1, Pfn1, Nudt4, Fdft1, LOC257642, Map2k6, Cxcl14, Prnp, Dbp, Fabp3, Pitpna, Col15a1, Myl12b, Fmc1, Rpl19,
Fstl1, Rps29, Ubb, Irs1, Cfd, Tubb5, Casq1, OLR1696, Tmbim6, Sirt2, Cryab, Myl3, Rpl22, Rpl27, Nfix, Rps26, Sparcl1, Actg1, LOC100362049, Cdk4, S100a4, Ttc3, Fis1, Cuta, Klk1,
Zfand6, Atp5f1b
